# Characterizing Profiles Sorla Overexpression GSE150257 1

Organism: Mus musculus
Source: Enrichr library RNAseq Automatic GEO Signatures Mouse
Set type: genes differentially expressed between conditions of a GEO RNA-seq study

Up-regulated or higher (249):
Kcnc4, Srrm4, Sstr1, Nuak1, Cadps, Sidt1, Dbh, St3gal1, Kcnk12, Extl1, Gm9806, Myh7b, Gm16479, Prph, Sco2, Gprin1, Ryr2, C2cd4c, Sfswap, Gm26566, Syn2, Nr1d2, Setbp1, Kcnma1, Camk2g,
Slc60a1, Nudt11, Igdcc4, Ntng2, Adcy1, BC030499, Tmem254, Fmod, Cblb, Rhox4d, Grin2d, Herc3, Mcc, Sipa1l2, Mrpl48-ps, Noct, Igf1, GM10571, B4galt5, Vamp1, Gm6685, Sh2d3c, Mical2, Rasgrf2, Camk2n2,
2700099C18Rik, Maf, Basp1, Adcy2, Nos1ap, Npas4, Rasal1, Zxda, Upp2, Gucy2g, Hba-a2, Pknox2, Cebpb, Tmtc4, Ccdc91, Tnrc6c, Rtn4rl2, Ptprs, Kcnn2, Plcxd2, B4galnt4, Zbtb16, Scnn1g, Gm17131, Rreb1,
Dynlt1c, Sobp, Mlip, Gm43540, Mia2, Hecw1, Sorl1, Grp, Crhr1, Dbx2, Clnk, Grin2b, Ssxb14, Tlcd3b, Adgra2, Rbm3, C1ql2, Pakap, Plekhg5, Rap2a, Twist1, Homer2, Efna3, Kcnc2, Prss12,
Rasl10a, Rtn4r, Hoxb3, H1f10, Cpxm1, Styx, Kcnj9, Fam131a, Sult2b1, Bhlhe40, Nfu1, Gm7838, Nrg3, Ankrd13d, Myoc, Onecut1, Ntn5, Dcst2, Slc6a7, Nrep, Ptprj, Gm10557, Ppargc1b, RP23-234F23.1, Zfp697,
Napb, Slc44a5, Grm2, Dlgap1, Ankrd27, Kcnc1, Panx2, Tcp11l1, Eml6, GM10040, Tubb2b, Fermt1, Eln, Gm4149, Zfpm1, Rab3d, Nfix, Ciart, Slc38a6, Soat2, Kcnip4, Frmd4a, Ndufaf5, Fosl2, Fut2b,
Rimbp2, Epha10, Alpk1, Hbb-bs, Apba1, Cntn3, Adcy8, Npcd, Ptchd4, Itpka, Dbp, Tbc1d25, Gm10642, Nr2f1, Cacna1b, Ppm1h, Sap30l, Shank1, Myh11, Krt2, Daglb, Lancl1, Lama4, Zmat4, Gfod1,
Tnfrsf25, Dkk3, Mpc2, Septin3, Kalrn, Irs1, Kcns3, Nwd2, Gm2223, Zfp648, Crtac1, Mterf1b, Kcnc3, Tub, Muc6, Adarb2, Wdr31, Prr36, Smyd2, Tm6sf2, Cbfa2t3, Wnt7b, Foxb2, Adprs, Slc22a6,
Flt3, Cables2, Gm9794, Dtx4, D630045J12Rik, Rilpl1, Fam3c, Ccdc136, Alas2, Snurf, Inhbb, Man1c1, Hspa12a, Zfp46, Per2, Tmod3, Htr4, Med13l, Bhlhe41, Hivep3, Cyp4x1, Btg2, Cnih3, Tafa2, Cemip,
Gm21972, Dync1i1, Tshz2, Ube2l6, Chd5, Acsl5, GM43796, Gadd45b, Cadps2, Gm3052, Pak6, Rab12, Srsf9, Gm10443, C1ql3, Slc30a3, Gm13331, Dusp4, Adgrb2, Kcnk9, Lifr, Prdm11, Espn, Hba-a1

Down-regulated or lower (250):
Anln, Cep126, Ttyh2, Lrrc1, Parp4, Lhx8, Hoatz, GM20678, Klk6, Plp1, Vat1l, Rassf9, Kat2b, Sypl1, Fbxo32, Togaram2, Nodal, Hhip, Ankrd63, Jhy, Cish, Degs1, Erbin, Sspn, Cd24a,
Fzd5, Pdia3, Fam216b, Nfatc3, Cep290, Litaf, Npc2, Tns1, Hsp90b1, Pwwp3b, Serinc5, Fam234a, Plaat3, Rnf138rt1, Dcdc5, Dnah12, Tmem47, Klhl13, Clic4, Dock5, Plin3, Gm973, Tspan2, Dpy19l4, Cryab,
Pcdhga7, Gtf2ird1, Calr, Scamp2, Sspo, Ccdc146, Mtbp, Prr18, Dnah1, Cpn1, Cdc42ep1, Sox10, Myo1d, Myh14, Rffl, Qrfprl, Ifnar2, Serpinb1b, Lrrc9, Slc10a4, Mak, Akap19, Dnah6, Adgrg1, Tmem158,
Armc3, Tgfbr2, Ndrg1, Acaa2, Mcam, Pde1c, Ibtk, Spag17, Arsg, Rgs3, Gjc3, Rab11fip1, C130074G19Rik, Ca2, Cpm, Tprn, Mns1, Magt1, Atp6v0e, Rubcnl, Cfap161, Dmkn, Snx33, Afap1l2, Kif11,
Sdc2, Gm28819, Zcchc12, Fbln7, Kif27, Dnah10, Cacna2d2, Ccdc187, Cers2, Fpgt, Itgb4, Myh7, Ppfibp2, Tppp3, Zfp521, Drc12, Dnai1, Dnajc10, Ermard, Elovl7, Myrf, Sema3f, Pld5, Lmcd1, Dhrs3,
Fam222a, Pcdhga2, Sgk3, Capn6, Ermn, Mob3b, Mbp, Ntrk1, Arhgap6, Ttc16, Tdrp, Cfap221, Pcolce2, Fah, C4b, Ptgfrn, Efhd1, Atp11a, Cd9, Fgf3, Cd82, Tmem268, Isl1, Sp9, Galr1,
Rps27, Scube3, Ctsz, Cmtm5, Gjb1, Prss23, Spata18, Plekhb1, Creld1, Hspa5, Dnai4, Pip4k2a, Abca8a, Ccdc180, Spint1, Tmem278, Lpar1, Grk5, Chat, Zdhhc20, Emilin2, Mobp, Sfrp1, Itgb8, Fign,
Slc16a6, Kcnk13, Ctnna1, Gpr153, Plekhg3, Isyna1, Glra2, Oxsr1, Cdr2, Ccdc121, Bbs9, Bcas1, Ano2, Rhox4b, Klhl4, C030048H21Rik, Mtus1, Col6a3, Gjc2, Aox1, Rgs22, Drc11, Drc1, Tmem98, Sulf1,
Rftn1, Strip2, Vat1, Iqcg, Gad2, Prkcq, Slc18a3, Daw1, Rida, Ecel1, Slc5a7, Chn2, Six3, Ccdc162, Frmpd2, Slc20a2, Thbs4, Slc4a11, Catip, Carhsp1, Spock3, Syne3, Rbms1, Foxj1, Stxbp3,
Ezr, Gpr37, Lca5l, Hs6st2, Trf, Etnppl, Cfap251, Syngr2, Atp1b3, Nrsn2, Slc12a2, Zfp503, Shisa2, Irx3, Gm28661, Enpp1, Kdr, Ddc, Srebf1, Myo7a, Ap1s2, Zfhx3, Fras1, Slc32a1, Plekhh1

Study: GSE150257
